ZDHHC9
Homo sapiens, Harmonizome dataset CM4AI KOLF21J CRISPRi Gene Perturbation Atlas

zinc finger, DHHC-type containing 9. This gene encodes an integral membrane protein that is a member of the zinc finger DHHC domain-containing protein family. The encoded protein forms a complex with golgin subfamily A member 7 and functions as a palmitoyltransferase. This protein specifically palmitoylates HRAS and NRAS. Mutations in this gene are associated with X-linked mental retardation. Alternate splicing results in multiple transcript variants that encode the same protein.[provided by RefSeq, May 2010] (NCBI Entrez Gene Database, 51114)

Set type: gene perturbation
Association: gene-gene perturbation associations by differential expression of gene A following perturbation of gene B
Measurement: gene expression by RNA-seq

Increased expression (247):
CHCT1, FZD1, DAW1, LIPH, PENK, ENTPD8, ZPLD1, SLC2A2, APOBEC3A, LRRC56, VSTM2L, NPIPB11, RELN, SERPINA5, PRDM16, SPTBN5, HBG2, EXOC3L1, TDRD1, HHEX, ZNF787, CEACAM5, GLOD5, LCN1, ORM2,
PRRT4, ADGRE3, CDKL3, OR2A25, KNG1, RPS18, ASCL5, HBA2, SYCP2, SPOCK2, CFHR3, LAPTM5, ZBTB6, AGTR1, TMEM176B, PAX3, TXNDC8, HCRTR2, TRPV5, CYP4F12, NCF1, MEIKIN, AFMID, RFX6, CRYGB,
TBATA, SPINT3, GPR26, GABRA4, TRIM10, PON1, PNMA5, AMTN, OSR2, CORT, XCL2, ASB12, NEU4, PRDM12, TBL1X, SPMIP11, MT4, PROP1, FDXACB1, CAPN9, RHCG, SRGN, SPRR2A, PGF, ADRB3,
PHF24, ZFTA, CABCOCO1, CIMAP1D, H2BK1, H4C12, TMEM238L, SMIM43, HOATZ, ACP4, SLC49A3, RTL5, RPS6, SLC25A5, FOXI2, ARHGEF33, SLURP2, MC1R, MYH13, GDF10, C1orf162, CACNA1S, UROC1, RGS21, PLB1,
TAS1R2, TMEM40, ASB9, MIOX, GC, OR52E4, IMPG2, KCND1, LTF, ZNF683, SCN10A, CXCR5, PCDHGB1, SMIM22, ITGB7, CA5A, OR5B3, SLC38A8, ABCA13, LRRC25, NUTM2F, POTEF, NR5A1, FGF16, APOL6,
RHAG, KCNK9, ZNF132, OCM, GOLGA6A, AQP7, BTNL3, RSPH10B2, F2RL2, CPA2, EDN1, KLF2, TBXA2R, WNT7B, CLIC1, SSC5D, SIRPG, CHRNA1, SERPINB3, TRPM8, GAS2L2, THSD1, CHST5, IL23R, C2orf78,
ZC2HC1B, PODN, ERVV-1, AIPL1, GOLGA8K, MB, SPAG6, BHLHA15, SPAG8, NFE2, ZC3H11B, TRPM5, RTN4RL1, MGP, LGALS2, ZNF835, RPL18A, TMEM45B, THEM5, MYO1G, NENF, SHISA3, LPO, EMCN, BTBD6,
HPS5, ATL3, DORIP1, FOXL2NB, SVEP1, COPRS, MFHAS1, RASGRP2, TLE4, CD79B, COX6A2, KLHDC2, KNTC1, ACTG2, CACYBP, OAS3, SMYD3, ISG20, UBXN1, GSDMA, TMEM26, HCRT, BOP1, GTPBP8, SAXO6,
RNF170, SERINC3, PHOSPHO2-KLHL23, TCEA2, COL9A2, BTBD16, ARHGAP27, NOSIP, FHIP1A, CELF2, VPS54, PPP1R13B, HEPH, SYNPR, CLIC4, TRIAP1, TIFA, NDUFV1, GTF3C1, PDXP, GABRP, GIN1, VRK1, NT5DC2, MOB2,
C1QTNF3, LCOR, WDR76, MRTFA, KMT2D, RPAP1, LRRC8D, REXO2, OXSM, SRP54, TFPT, FBXW10B, EEF1A1, SLC25A42, TRIM26, SETD9, COL9A1, ATRX, ABCD1, INO80B, POLR3F, CD9

Decreased expression (113):
- DNAH6 (dynein axonemal heavy chain 6)
- GRM1 (glutamate metabotropic receptor 1)
- PROKR1 (prokineticin receptor 1)
- SLITRK3 (SLIT and NTRK like family member 3)
- ZNF879 (zinc finger protein 879)
- GHRL (ghrelin and obestatin prepropeptide)
- DNALI1 (dynein axonemal light intermediate chain 1)
- CA9 (carbonic anhydrase 9)
- TACC3 (transforming acidic coiled-coil containing protein 3)
- DPPA3 (developmental pluripotency associated 3)
- CCDC38 (coiled-coil domain containing 38)
- NPIPA5 (nuclear pore complex interacting protein family member A5)
- C12orf42 (chromosome 12 open reading frame 42)
- ZNF804B (zinc finger protein 804B)
- SNAI2 (snail family transcriptional repressor 2)
- UGT1A8 (UDP glucuronosyltransferase family 1 member A8)
- ZFP57 (ZFP57 zinc finger protein)
- MUC1 (mucin 1, cell surface associated)
- CSP2 (CS pseudogene 2)
- LOC124903233 (uncharacterized LOC124903233)
- DOP1A (DOP1 leucine zipper like protein A)
- TFF3 (trefoil factor 3)
- GCSAM (germinal center associated signaling and motility)
- CCND1 (cyclin D1)
- RBMS3 (RNA binding motif single stranded interacting protein 3)
- GABRB2 (gamma-aminobutyric acid type A receptor subunit beta2)
- IL12RB1 (interleukin 12 receptor subunit beta 1)
- HRH1 (histamine receptor H1)
- CFL1 (cofilin 1)
- AGTRAP (angiotensin II receptor associated protein)
- AKAP14 (A-kinase anchoring protein 14)
- ZC3H11C (zinc finger CCCH-type containing 11C)
- TRAF3IP3 (TRAF3 interacting protein 3)
- VAV1 (vav guanine nucleotide exchange factor 1)
- KLHDC8A (kelch domain containing 8A)
- PCNP (PEST proteolytic signal containing nuclear protein)
- UPK1A (uroplakin 1A)
- WBP2NL (WBP2 N-terminal like)
- ITLN2 (intelectin 2)
- ITGAL (integrin subunit alpha L)
- FGF18 (fibroblast growth factor 18)
- ZNF114 (zinc finger protein 114)
- CCT6B (chaperonin containing TCP1 subunit 6B)
- GLIPR1L1 (GLIPR1 like 1)
- NR1D1 (nuclear receptor subfamily 1 group D member 1)
- SGMS2 (sphingomyelin synthase 2)
- VSTM2B (V-set and transmembrane domain containing 2B)
- ADGRF3 (adhesion G protein-coupled receptor F3)
- RNF135 (ring finger protein 135)
- SLC12A6 (solute carrier family 12 member 6)
- FGF14 (fibroblast growth factor 14)
- DIABLO (diablo IAP-binding mitochondrial protein)
- DRC10 (dynein regulatory complex subunit 10)
- CTTN (cortactin)
- SLC52A1 (solute carrier family 52 member 1)
- TOX2 (TOX high mobility group box family member 2)
- HUWE1 (HECT, UBA and WWE domain containing E3 ubiquitin protein ligase 1)
- FRMPD2 (FERM and PDZ domain containing 2)
- C4orf50 (chromosome 4 open reading frame 50)
- OR6A2 (olfactory receptor family 6 subfamily A member 2)
- CDK12 (cyclin dependent kinase 12)
- PSMG1 (proteasome assembly chaperone 1)
- FRMD3 (FERM domain containing 3)
- MEF2C (myocyte enhancer factor 2C)
- PLCE1 (phospholipase C epsilon 1)
- SLC30A5 (solute carrier family 30 member 5)
- ROBO2 (roundabout guidance receptor 2)
- PCBD1 (pterin-4 alpha-carbinolamine dehydratase 1)
- RECQL4 (RecQ like helicase 4)
- KDM6B (lysine demethylase 6B)
- ATG4C (autophagy related 4C cysteine peptidase)
- GHRHR (growth hormone releasing hormone receptor)
- UCMA (upper zone of growth plate and cartilage matrix associated)
- FLT3LG (fms related receptor tyrosine kinase 3 ligand)
- SEC24D (SEC24 homolog D, COPII component)
- DCX (doublecortin)
- USE1 (unconventional SNARE in the ER 1)
- CCDC112 (coiled-coil domain containing 112)
- TRMT2B (tRNA methyltransferase 2B)
- TBC1D8B (TBC1 domain family member 8B)
- DRC4 (dynein regulatory complex subunit 4)
- TXNDC15 (thioredoxin domain containing 15)
- C8orf82 (chromosome 8 open reading frame 82)
- DCP2 (decapping mRNA 2)
- MDGA1 (MAM domain containing glycosylphosphatidylinositol anchor 1)
- PLEKHA4 (pleckstrin homology domain containing A4)
- PLP1 (proteolipid protein 1)
- ADD2 (adducin 2)
- GGT7 (gamma-glutamyltransferase 7)
- EBF1 (EBF transcription factor 1)
- HSBP1L1 (heat shock factor binding protein 1 like 1)
- CCDC117 (coiled-coil domain containing 117)
- B4GALT6 (beta-1,4-galactosyltransferase 6)
- CACNB1 (calcium voltage-gated channel auxiliary subunit beta 1)
- ATP8A2 (ATPase phospholipid transporting 8A2)
- SRSF8 (serine and arginine rich splicing factor 8)
- MRPS18A (mitochondrial ribosomal protein S18A)
- SLC61A1 (solute carrier family 61 member 1)
- SLC3A2 (solute carrier family 3 member 2)
- LRRC75A (leucine rich repeat containing 75A)
- RFTN1 (raftlin, lipid raft linker 1)
- PNPLA3 (patatin like domain 3, 1-acylglycerol-3-phosphate O-acyltransferase)
- ARAP1 (ArfGAP with RhoGAP domain, ankyrin repeat and PH domain 1)
- ACADVL (acyl-CoA dehydrogenase very long chain)
- RAB6A (RAB6A, member RAS oncogene family)
- DYNLT3 (dynein light chain Tctex-type 3)
- WDR74 (WD repeat domain 74)
- MDC1 (mediator of DNA damage checkpoint 1)
- ZNF574 (zinc finger protein 574)
- SUCLA2 (succinate-CoA ligase ADP-forming subunit beta)
- MTCH2 (mitochondrial carrier 2)
- STAT5B (signal transducer and activator of transcription 5B)
- TMEM108 (transmembrane protein 108)
